Organism: Homo sapiens
Source: Harmonizome dataset LINCS L1000 CMAP Signatures of Differentially Expressed Genes for Small Molecules
Set type: small molecule perturbation
Association: gene-small molecule associations by differential expression of gene following small molecule perturbation
Measurement: gene expression by L1000 assay

Increased expression (105):
CTSK, RFX5, CA11, SPATA20, S100A4, HMGN3, LMBRD1, ITM2A, GRB7, PTN, LUM, QPRT, L1CAM, ITM2C, CAB39, LPIN1, RPL31, FLRT3, LY6E, CTSC, LAMP2, LMO3, FAM30A, MYCN, INSIG1,
SLC5A3, MVP, GPNMB, RAD51C, FABP4, AHR, COL21A1, ADH5, ZNF395, ASMTL, CLEC3B, SOX4, OLFM1, CXCL13, LSP1, DPT, GM2A, CCNG2, EPAS1, SDCBP, FTH1, SULT1A1, CEBPD, SEMA4C, FGFR2,
PDE1A, PLCB1, DUSP22, ZMIZ1, OBSL1, TMT1A, TXNIP, ASPN, CPE, IFI6, PKIG, CCNG1, VAT1, COL15A1, SELENOP, GATA3, GSN, SERPINF1, ASS1, A2M, CAT, LGALS3, TRIM2, SNAP25, NR2F2,
C14orf132, NEU1, VWA5A, FOXO4, CUTA, IGBP1, HLF, OLFML2A, TMEM135, ARHGEF3, INPP4B, GUCY1B1, CAPN1, JAG1, ARL6IP5, CLU, ARMCX6, ISG15, FBLN1, TPP1, RETREG2, PLPP3, IFIT1, ADD3, CCN5,
B3GNT1, 1060P11.3, IFITM1, H2AC6, GLUL

Decreased expression (106):
- ADRB2 (adrenoceptor beta 2)
- ALDH2 (aldehyde dehydrogenase 2 family member)
- AMIGO2 (adhesion molecule with Ig like domain 2)
- APBB2 (amyloid beta precursor protein binding family B member 2)
- ATF5 (activating transcription factor 5)
- ATP1B1 (ATPase Na+/K+ transporting subunit beta 1)
- BGN (biglycan)
- BMP2 (bone morphogenetic protein 2)
- C3orf52 (chromosome 3 open reading frame 52)
- CCN2 (cellular communication network factor 2)
- CCND1 (cyclin D1)
- CCNE2 (cyclin E2)
- CD55 (CD55 molecule (Cromer blood group))
- CDC25A (cell division cycle 25A)
- CDC6 (cell division cycle 6)
- CDH2 (cadherin 2)
- CEACAM6 (CEA cell adhesion molecule 6)
- CEP55 (centrosomal protein 55)
- COL5A2 (collagen type V alpha 2 chain)
- CSRP2 (cysteine and glycine rich protein 2)
- CXCL1 (C-X-C motif chemokine ligand 1)
- CXCL2 (C-X-C motif chemokine ligand 2)
- CXCL5 (C-X-C motif chemokine ligand 5)
- CXCL8 (C-X-C motif chemokine ligand 8)
- CYB5R2 (cytochrome b5 reductase 2)
- DCK (deoxycytidine kinase)
- DENND2D (DENN domain containing 2D)
- DIRAS3 (DIRAS family GTPase 3)
- DLX2 (distal-less homeobox 2)
- DSP (desmoplakin)
- ECT2 (epithelial cell transforming 2)
- EDN1 (endothelin 1)
- EFEMP1 (EGF-like fibulin extracellular matrix protein 1)
- ENC1 (ectodermal-neural cortex 1)
- F3 (coagulation factor III, tissue factor)
- FGF2 (fibroblast growth factor 2)
- FHL2 (four and a half LIM domains 2)
- FILIP1L (filamin A interacting protein 1 like)
- FOSL1 (FOS like 1, AP-1 transcription factor subunit)
- GADD45B (growth arrest and DNA damage inducible beta)
- GATM (glycine amidinotransferase)
- GFPT2 (glutamine--fructose-6-phosphate transaminase 2)
- GLIPR1 (GLI pathogenesis related 1)
- GLS (glutaminase)
- GSTM3 (glutathione S-transferase mu 3)
- HBEGF (heparin binding EGF like growth factor)
- HES1 (hes family bHLH transcription factor 1)
- HP (haptoglobin)
- ID1 (inhibitor of DNA binding 1)
- ID3 (inhibitor of DNA binding 3)
- IER3 (immediate early response 3)
- IFRD2 (interferon related developmental regulator 2)
- IGFBP2 (insulin like growth factor binding protein 2)
- IL11 (interleukin 11)
- IL13RA2 (interleukin 13 receptor subunit alpha 2)
- IL7R (interleukin 7 receptor)
- INHBA (inhibin subunit beta A)
- KLK10 (kallikrein related peptidase 10)
- KRT18 (keratin 18)
- LAMA3 (laminin subunit alpha 3)
- LEF1 (lymphoid enhancer binding factor 1)
- LMCD1 (LIM and cysteine rich domains 1)
- MALL (mal, T cell differentiation protein like)
- MYBL1 (MYB proto-oncogene like 1)
- NAV3 (neuron navigator 3)
- NEK7 (NIMA related kinase 7)
- NID1 (nidogen 1)
- NKX3-1 (NK3 homeobox 1)
- NRG1 (neuregulin 1)
- NUP160 (nucleoporin 160)
- NUP58 (nucleoporin 58)
- P3H2 (prolyl 3-hydroxylase 2)
- PAWR (pro-apoptotic WT1 regulator)
- PDLIM5 (PDZ and LIM domain 5)
- PFKFB3 (6-phosphofructo-2-kinase/fructose-2,6-biphosphatase 3)
- PLAUR (plasminogen activator, urokinase receptor)
- PLOD2 (procollagen-lysine,2-oxoglutarate 5-dioxygenase 2)
- PMAIP1 (phorbol-12-myristate-13-acetate-induced protein 1)
- POLE2 (DNA polymerase epsilon 2, accessory subunit)
- PSMC3 (proteasome 26S subunit, ATPase 3)
- RCAN1 (regulator of calcineurin 1)
- RGS4 (regulator of G protein signaling 4)
- RHOB (ras homolog family member B)
- RNH1 (ribonuclease/angiogenin inhibitor 1)
- RUBCNL (rubicon like autophagy enhancer)
- S100A12 (S100 calcium binding protein A12)
- SCGB2A1 (secretoglobin family 2A member 1)
- SERPINE1 (serpin family E member 1)
- SLC7A11 (solute carrier family 7 member 11)
- SMAD7 (SMAD family member 7)
- SRGN (serglycin)
- STK17A (serine/threonine kinase 17a)
- SULF1 (sulfatase 1)
- TAGLN (transgelin)
- TFPI2 (tissue factor pathway inhibitor 2)
- TGFB2 (transforming growth factor beta 2)
- TGM2 (transglutaminase 2)
- TM4SF1 (transmembrane 4 L six family member 1)
- TNFRSF12A (TNF receptor superfamily member 12A)
- TPM1 (tropomyosin 1)
- TPM2 (tropomyosin 2)
- TUBB4B (tubulin beta 4B class IVb)
- TUBG1 (tubulin gamma 1)
- UCHL1 (ubiquitin C-terminal hydrolase L1)
- WNT5A (Wnt family member 5A)
- WWC2 (WW and C2 domain containing 2)

Gene list: BRD-K19540840_saracatinib_HS578T_24_h_3.33_um
